# ikarugamycin-974

Organism: Homo sapiens
Source: Harmonizome dataset CMAP Signatures of Differentially Expressed Genes for Small Molecules
Set type: small molecule perturbation
Association: gene-small molecule associations by differential expression of gene following small molecule perturbation
Measurement: gene expression by microarray

Increased expression (99):
ACVR2B ATF3 ATP11B BCL7A BHLHE40 BICRAL BRD4 BTBD7 CCDC9 CCNG2 CCZ1B CDK3 CEMIP CIDEC CLCF1 CLN8 CUL7 CYP1B1 DAXX DCAF4 DDIT4 DIAPH2 DMPK DTNA DUSP1
DUSP4 E2F4 EGR1 ETV5 FBXO46 FKBP8 GDPD5 GEM GPR87 GPRASP1 GTF3C5 HLA-DQB1 HMGA1 HMGCR ICOSLG INSIG1 ITGA3 JUNB KDM6B KLHL24 LDLR LPIN1 LTBP4 LZTFL1 MAFF
MAP1B MED6 METTL5 MLLT10 MVK MYL6 NAB1 NF2 OGFR PHKA2 PLA2G10 PLA2G3 PLAUR PLXND1 PMAIP1 PMEPA1 PMS2P2 POLR1B PPIL2 PRKAA1 PVT1 RAB3IL1 RAD54L2 RALGPS2 RBFOX2
RDH11 RND1 RPS6KA2 SCRN3 SGSM2 SIDT1 SLC25A37 SLC29A2 SND1-IT1 SOX13 SQLE ST3GAL5 TBL1X TCF12 TFPI TGFB2 TMEM63A TMPRSS2 TRAPPC9 UBQLN4 USB1 VIPR1 ZMAT5 ZNF362

Decreased expression (99):
- ABHD18 (abhydrolase domain containing 18)
- ABLIM3 (actin binding LIM protein family member 3)
- ADPRM (ADP-ribose/CDP-alcohol diphosphatase, manganese dependent)
- AKAP12 (A-kinase anchoring protein 12)
- ALG12 (ALG12 alpha-1,6-mannosyltransferase)
- ARHGEF6 (Rac/Cdc42 guanine nucleotide exchange factor 6)
- ARMC6 (armadillo repeat containing 6)
- ATAD5 (ATPase family AAA domain containing 5)
- ATF6 (activating transcription factor 6)
- AURKB (aurora kinase B)
- BAP1 (BRCA1 associated deubiquitinase 1)
- BICRA (BRD4 interacting chromatin remodeling complex associated protein)
- BRAF (B-Raf proto-oncogene, serine/threonine kinase)
- CCDC121 (coiled-coil domain containing 121)
- CENPC (centromere protein C)
- CGREF1 (cell growth regulator with EF-hand domain 1)
- CLEC16A (C-type lectin domain containing 16A)
- COL4A5 (collagen type IV alpha 5 chain)
- DCLRE1A (DNA cross-link repair 1A)
- DNAJC24 (DnaJ heat shock protein family (Hsp40) member C24)
- DNAJC3 (DnaJ heat shock protein family (Hsp40) member C3)
- DOC2A (double C2 domain alpha)
- DYNC2I1 (dynein 2 intermediate chain 1)
- DZANK1 (double zinc ribbon and ankyrin repeat domains 1)
- FANCC (FA complementation group C)
- FANCE (FA complementation group E)
- FBXL15 (F-box and leucine rich repeat protein 15)
- FILIP1L (filamin A interacting protein 1 like)
- FKBP5 (FKBP prolyl isomerase 5)
- FOXC1 (forkhead box C1)
- FRK (fyn related Src family tyrosine kinase)
- GALK1 (galactokinase 1)
- GALT (galactose-1-phosphate uridylyltransferase)
- GNAZ (G protein subunit alpha z)
- GSTM2 (glutathione S-transferase mu 2)
- HSD17B1 (hydroxysteroid 17-beta dehydrogenase 1)
- IDI2-AS1 (IDI2 antisense RNA 1)
- INPP5B (inositol polyphosphate-5-phosphatase B)
- JRKL (JRK like)
- KCNS3 (potassium voltage-gated channel modifier subfamily S member 3)
- KREMEN2 (kringle containing transmembrane protein 2)
- KYAT1 (kynurenine aminotransferase 1)
- LYRM9 (LYR motif containing 9)
- MAMLD1 (mastermind like domain containing 1)
- MAP3K20 (mitogen-activated protein kinase kinase kinase 20)
- MAP6D1 (MAP6 domain containing 1)
- MAPK3 (mitogen-activated protein kinase 3)
- MDM4 (MDM4 regulator of p53)
- METTL16 (methyltransferase 16, RNA N6-adenosine)
- MUL1 (mitochondrial E3 ubiquitin protein ligase 1)
- NBEAL2 (neurobeachin like 2)
- NCAM2 (neural cell adhesion molecule 2)
- NFKBIB (NFKB inhibitor beta)
- NPM3 (nucleophosmin/nucleoplasmin 3)
- NR1H2 (nuclear receptor subfamily 1 group H member 2)
- OSMR (oncostatin M receptor)
- PARPBP (PARP1 binding protein)
- PCDHB3 (protocadherin beta 3)
- PEX11A (peroxisomal biogenesis factor 11 alpha)
- PIGH (phosphatidylinositol glycan anchor biosynthesis class H)
- PIM1 (Pim-1 proto-oncogene, serine/threonine kinase)
- PLEKHG6 (pleckstrin homology and RhoGEF domain containing G6)
- PPT2 (palmitoyl-protein thioesterase 2)
- PSKH1 (protein serine kinase H1)
- PYCR3 (pyrroline-5-carboxylate reductase 3)
- R3HCC1L (R3H domain and coiled-coil containing 1 like)
- RAB30 (RAB30, member RAS oncogene family)
- RAMP1 (receptor activity modifying protein 1)
- RNF121 (ring finger protein 121)
- RNF43 (ring finger protein 43)
- RPS6KA4 (ribosomal protein S6 kinase A4)
- RSAD1 (radical S-adenosyl methionine domain containing 1)
- SCD5 (stearoyl-CoA desaturase 5)
- SH2D4A (SH2 domain containing 4A)
- SLC25A23 (solute carrier family 25 member 23)
- SLC38A12 (solute carrier family 38 member 12)
- SLC6A14 (solute carrier family 6 member 14)
- SMG9 (SMG9 nonsense mediated mRNA decay factor)
- SPRYD7 (SPRY domain containing 7)
- STRA13
- TAF15 (TATA-box binding protein associated factor 15)
- TCTN2 (tectonic family member 2)
- TFAP4 (transcription factor AP-4)
- THAP10 (THAP domain containing 10)
- TNRC6B (trinucleotide repeat containing adaptor 6B)
- TRMU (tRNA mitochondrial 2-thiouridylase)
- TSPYL2 (TSPY like 2)
- TTBK2 (tau tubulin kinase 2)
- TTLL1 (TTL family tubulin polyglutamylase complex subunit L1)
- TUBA3C (tubulin alpha 3c)
- TWF2 (twinfilin actin binding protein 2)
- WARS2 (tryptophanyl tRNA synthetase 2, mitochondrial)
- XBP1 (X-box binding protein 1)
- ZHX3 (zinc fingers and homeoboxes 3)
- ZKSCAN4 (zinc finger with KRAB and SCAN domains 4)
- ZNF639 (zinc finger protein 639)
- ZNF669 (zinc finger protein 669)
- ZNF778 (zinc finger protein 778)
- ZSCAN31 (zinc finger and SCAN domain containing 31)
